Organism: Homo sapiens
Source: CM4AI KOLF21J CRISPRi Gene Perturbation Atlas, Harmonizome

Up-regulated genes (245):
GLOD5, GJB3, ASPDH, CENPV, TWIST1, KLHL41, TMEM156, CHRNB2, RSPH4A, CYP4A22, RNF7, KRT80, HDAC8, GPR61, SLCO1B3, GPT, SCNN1B, ADIG, TECRL, LHX2, SCG2, VXN, CGB7, CDKN2C, DIRAS2,
BHLHA15, CLEC4G, PCARE, ACOT12, ANKRD30B, SLC9A2, MDM4, PRSS55, ACVRL1, GARIN1A, RAI2, TRAT1, BTBD16, NLRP14, RGPD3, KRT78, SLC25A52, OR5H2, MPP7, SLC26A4, PBX3, LSM5, ANKRD22, CRYBB3, COL15A1,
PGR, RPS27L, KCNMA1, PDF, ARL13A, DBR1, POU4F1, GP1BA, SNAPC3, MAGEC3, NOTUM, SELL, TTC3, TSPAN32, PMCH, TTC36, ERP44, SMIM22, MUCL1, PROP1, APBA2, TIGD6, PIK3C2G, DCSTAMP, RRP12,
DNASE1L2, GPBAR1, CD8B2, DERPC, TMCO2, TXNDC8, ACE2, KIAA1210, SVOP, H2BC3, TCIM, KHDRBS3, VSX2, TMEM126B, CPB1, SLC35G6, MS4A13, MYLK2, TMEM132C, CLNK, PATE4, STRIT1, CYSLTR1, WNT11, ZCCHC18,
LUZP4, CFB, OR2B8, MUC5B, RPUSD2, BCL2A1, SFTPB, IGFBP1, ITGA8, ADAM7, AMHR2, TAT, ASMT, CHTF18, ZCCHC17, SCGN, ZC3H11D, RNF14, HBA2, HEPN1, PTHLH, CYP1A1, NDRG3, OTP, FPR2,
PRG4, LITAFD, C7orf57, GPR37L1, SLC1A7, APOD, EXTL1, FNDC8, NMNAT3, CARD9, GPR142, BRDT, SPEGNB, RAD51AP1, NAT14, SH3TC2, CLXN, NKX3-1, CHI3L2, C3orf52, MT1HL1, CFHR3, EEF1A1, CYB5A, NFE2L3,
ABCD2, GJB2, CXorf65, SIX3, GHRH, CLEC2A, MSLN, BRD2, FAM209A, YBX1, SLC6A12, TMPRSS11F, PSPN, HERPUD1, ZNF436, TMEM275, TEX50, KL, NRSN1, ESYT2, TOMM5, TAS2R13, UAP1, CYP4F12, SYP,
S100B, GPR83, TARP, H1-8, LHFPL7, MKRN2OS, ISM1, TBATA, CLEC18C, CALM1, HBG1, IGSF8, ASB5, MAPK7, LRRC38, DNASE2B, CA9, FBXL8, SERPINB12, ERI3, SDHAF4, LRRC31, NKX6-1, MAPK11, MUC13,
CTAGE15, SUPT6H, CLDN14, CPNE9, PPARGC1A, CD274, ZEB2, SPATA31A6, DMTN, PRH2, TMEM176A, NLRP5, HMX3, SPMAP1, CEP295NL, TRIM15, MAGED4, FNDC9, DET1, SOWAHA, GPR22, CATIP, YWHAQ, KCNS2, MMP12,
KCNN4, CENPH, HAND2, KLK11, CLEC14A, SLC18A1, CD33, ENPP5, LGALS4, SYTL4, BBS4, SMIM43, NFASC, ADAM29, TDO2, RALGAPA1, SP5, AWAT2, CCDC154, MBD3L3

Silenced gene: C8orf82
